Set: CRCGN015_HEPG2_48H:P07
Species: Homo sapiens
Database: Harmonizome dataset Carcinogenome Chemical Perturbation Carcinogenicity Signatures
Description: 4-aminodiphenyl 100.07 um perturbation at 48 h in HEPG2 (Carcinogenome)
Set type: small molecule perturbation
Association: gene-small molecule perturbation associations by differential expression of gene following small molecule perturbation
Measurement: gene expression by L1000 assay

Increased expression (27):
NUCB2, SLC1A4, EDEM1, FSD1, ANO10, FKBP11, PRKCH, TIMP2, AARS1, NR1H4, CPA4, ABCB6, ITGB2, DNAJB9, CHPF, UBE2A, SLC7A5, NAGA, YARS1, CUTA, MTHFD2, TMEM14A, FCER1A, CORO1A, DPP4,
DHRS1, EDNRB

Decreased expression (28):
- IER3 (immediate early response 3)
- ISOC1 (isochorismatase domain containing 1)
- PECR (peroxisomal trans-2-enoyl-CoA reductase)
- CXADR (CXADR cell adhesion molecule)
- ALDH7A1 (aldehyde dehydrogenase 7 family member A1)
- NSUN3 (NOP2/Sun RNA methyltransferase 3)
- TRIB1 (tribbles pseudokinase 1)
- MT1X (metallothionein 1X)
- S100P (S100 calcium binding protein P)
- CCT6A (chaperonin containing TCP1 subunit 6A)
- HMGA2 (high mobility group AT-hook 2)
- CAPZA1 (capping actin protein of muscle Z-line subunit alpha 1)
- LOC122526780 (uncharacterized LOC122526780)
- SMNDC1 (survival motor neuron domain containing 1)
- KIFBP (kinesin family binding protein)
- FAIM (Fas apoptotic inhibitory molecule)
- CTNNAL1 (catenin alpha like 1)
- DDX56 (DEAD-box helicase 56)
- CSE1L (chromosome segregation 1 like)
- TBPL1 (TATA-box binding protein like 1)
- PSMD10 (proteasome 26S subunit, non-ATPase 10)
- PCNP (PEST proteolytic signal containing nuclear protein)
- H2AZ2 (H2A.Z variant histone 2)
- RUVBL1 (RuvB like AAA ATPase 1)
- DLGAP3 (DLG associated protein 3)
- CRYZ (crystallin zeta)
- ZNF263 (zinc finger protein 263)
- CHCHD2 (coiled-coil-helix-coiled-coil-helix domain containing 2)
